Organism: Rattus norvegicus
Source: Enrichr library DrugMatrix
Set type: genes differentially expressed in rat or human cells and tissues after a compound
Resource: https://ntp.niehs.nih.gov/drugmatrix/

Up-regulated or higher (282):
A2m, Abcb11, Abcc6, Abhd2, Acaa1b, Acad8, Acadvl, Acox2, Acss2, Adora3, Anp32a, Apoe, Arl2bp, Asgr1, Aspg, Atp5mf, Atp6ap2, Bsg, C13h1orf115, C18h18orf32, C1qa, C1qb, C1qc, C1s, C2,
C3, C4bpa, C4bpb, C5l1, C9, Canx, Carhsp1, Ccdc167, Ccdc47, Ccs, Cd302, Cd63, Cdc50a, Cfi, Cfl1, Cideb, Clu, Cnot8, Cnpy3, Col18a1, Copa, Copb2, Cope, Cops9, Copz1,
Cp, Cpn1, Creld2, Csrp1, Cxcl1, Cyb5b, Cyp2a2, Cyp2c22, Cyp51, Cyp7a1, Derl1, Dnajc3, Dnpep, Dpagt1, Dusp3, Ebpl, Eci3, Eef1b2, Eef2, Lbp, Ei24, Emc3, Erp29, F10, Fbxw5,
Fgb, Fkbp11, Fmo5, Fth1, Furin, G0s2, Gabarap, Galnt2, Gcgr, Gck, Glod5, Gmppa, Gne, Gsap, Guk1, Hadh, HIST1H4B, Hmgn1, Hmox1, Hnrnpm, Hp, Hpn, Hsd17b6, HSD3B, Hspa5,
Il6r, Immt, Ip6k1, Irak1, Isyna1, Itih3, Itih4, Jak3, Kdelr1, Kdelr2, Klf15, Klf9, Klkb1, Lamtor2, Lcn2, Lman1, Lrp1, Lrpap1, Lrpprc, Ltbp4, Lurap1l, Manf, Marchf6, Mbd3, Mgat4b,
Mgst1, Mlec, Mlycd, Mogs, Mpnd, Mrps12, Mrps14, Mrps16, Mrps23, Mrps7, Msmo1, Msrb1, Mvd, Mvk, Mxd4, Myh9, Ncln, Ndufa3, Ndufaf8, Nherf1, Ninj1, Nipsnap3a, Nlgn2, Nme2, Nnt,
Nomo1, Npc2, Nqo1, Nr1h3, Nrbp2, Nudt4, Oaf, Orm1, Os9, P4hb, Pabir1, Pacc1, Park7, Pccb, Pck1, Pcolce, Pdia3, Pfdn5, Pgrmc2, Pigr, Pim1, Plaat3, Plekhb1, Plpp5, Polg2,
Popdc2, Ppcs, Ppdpf, Prkar2a, Proc, Prxl2b, Psmb10, Psmd3, Psmd4, Psme2, Ptpn11, Pyroxd2, Rab17, Rab5if, Rack1, Rbis, Rbm8a, Rcl1, Retreg1, RGD1561181, RGD1565157, Rnd2, Rnf130, Rnf19a, Rpl10a,
Rpl29, Rpl32, Rpl39, Rps10, Rps11, Rps15, Rps17, Rps19, Rps20, Rps8, Rpsa, Rusf1, S100a9, Sar1b, Scp2, Sdf2l1, Sdf4, Sec11c, Sec22b, Selenof, Selenoh, Selenop, Selenow, Serp1, Serpina10,
Serpina11, Serpina3n, Serping1, Sigmar1, Slc19a2, Slc22a18, Slc22a7, Slc25a10, Slc38a4, Smim14, Smpd1, Snw1, Sod2, Srd5a1, Ssr1, Ssr2, Ssr3, Ssr4, Stap2, Stard10, Stat3, Stt3b, SULT1C1, Sult1e1, Tacr1,
Taldo1, Tars1, Tm4sf4, Tmed10, Tmed2, Tmed7, Tmed9, Tmem176a, Tmem205, Tmem248, Tmem256, Tmem97, Tnfrsf1a, Tnfrsf9, Tp53i13, Tprg1l, Tram1, Tsc22d1, Tspan12, Ttn, Ube2b, Ube2g2, Uggt1, Upb1, Uqcrc2,
Uso1, Vkorc1, Vtn, Wbp1l, Wbp2, Yipf1, Yipf5

Down-regulated or lower (318):
C1qbp, Cept1, Reep6, Clpx, Dio1, Fbxo7, Apoa2, Nr1h4, Cdo1, Pfdn1, Lcat, Acadm, Slc7a9, Hprt1, Dnase1l3, Tent2, Gpha2, Ppp1r3c, Dstn, Akr7a3, Btf3, Npm1, Kynu, Pgk1, Glul,
Ndufv2, Spcs3, Akr1c14, Adss2, Cmbl, Txnip, Slc2a2, Bzw1, Clcn1, Enpp2, Fahd2a, Nsdhl, Pnp, Slc39a4, Use1, Khk, Ugp2, Rarres2, Hrg, Rpl10, Nit2, Nptxr, Cd8b, Amfr, Psmb3,
Abcc2, Urah, Unc5a, Ipo7, Haao, Gsta2, Enpp3, Gclm, Sephs2, Atp5po, Prdx2, Acsl4, Aox1, Pttg1ip, Ftcd, Eif2s1, Ang, Hsd3b7, Gbe1, Ethe1, Ibsp, Dhtkd1, Peli1, RT1-Da, Rnase4,
Rbp1, Vdac2, Glrx3, Uox, Rab29, Pgap6, Cyp2f4, CES5, Timm10, Bet1, Insig2, Gk, Mat1a, Cox5a, Sert1, Hspb3, Gjb1, Prdx4, Stac3, Atp5pb, Cavin3, Slco2b1, Akap4, Atp5mc2, Retsat,
Psmc2, Lamp2, Ptgr1, Fmo1, Pgam1, Nfe2l2, Pon2, Inpp5d, Sult1a1, Apoo, Insyn1, Aadac, Sparc, Rps6, Dpyd, Ndufa5, Tmbim6, Enpp1, Txn1, Plg, Abtb2, Prph, Gjd2, Cxcl9, Gstt3,
Psma5, Enpep, Ctsc, Gchfr, Alb, Comt, Adhfe1, Mbl1, Ephx1, Cyp3a18, Cycs, Mrps25, Osgin1, Mpc1, Atp5f1c, Ran, Nedd8, Abhd14b, Pon1, Timm23, Fetub, Fabp1, Grhpr, Gucy1b2, Slco1a1,
Acaa2, Ugdh, Rab11a, Azgp1, Prpsap2, Slc10a1, Cth, Dusp2, Apoa5, Dusp7, Gckr, Sult2a1, Cyp2c6, Msl2, Gamt, Tubb4b, Apoa1, Mrpl28, S100b, Cyp3a23-3a1, Usp3, Gnmt, Cyb5a, Apoc1, Mrpl15,
Papss2, Ppp4r3a, Arhgef19, Snrnp25, Adh1c, Bckdhb, Fcf1, Pebp1, Macrod1, Sod1, Prlr, Ces1e, Dpp4, Dgat2, Pah, Ddc, Alad, Cisd1, Pnrc1, Cib2, Hsd17b10, LOC120101643, Rmnd5a, UGT1A6, Cd14,
Slc27a2, Cd1d1, Map2k5, Tmem126a, Lipc, Cdc42, Gars1, Pts, Ccl6, Fbp1, Decr1, Lamtor1, Psmg1, Ugt2b15, Sccpdh, Dhrs1, Smad5, Psmd2, Ca3, Psmb4, Ctsh, Samm50, Nipsnap1, Cyp2e1, Bkgd,
Sds, Serf2, Zfp36l1, Ahcy, Lactb2, Adtrp, Hacd2, Mgmt, Fabp7, Id3, Prodh2, Nt5e, G6pc1, Tsku, Gclc, Mesd, Cdh1, Abcb6, Fads1, Otc, Serpind1, Mrfap1, Spp2, Swi5, Mif,
Akr1d1, Gstm1, Gsta3, Phb2, Psme1, Hsd17b2, Tst, Hspe1, Aldh6a1, Hal, Crem, Rcbtb2, Slc39a8, Mtarc1, Ca5a, LOC302085, Bmal1, Depp1, Eif2s2, Baat, Hacl1, Rrp7a, Psma1, Adi1, Kcna2, Hand1,
Rida, RGD1564906, Cxcl12, Acly, Prdx1, Pklr, Hmgcs1, Psma4, Acat1, Isca2, Serpina3c, Cyp4f6, Tmem14c, Tcp1, Ephx2, Dab2ip, Cyp2c11, Hao2, Crym, Aldh3a2, Cpb2, Ldha, Slc22a1, Pgrmc1, Glyatl2,
Ces1c, Psmb7, Gdi2, Mrpl10, Serpina3m, Ptgis, Amacr, Dram2, Atp5mc1, Rpl6, Tat, Wfdc2, Slc25a30, Ldhal1, Nrep, Lage3, Dcxr

Gene list: Pramoxine-526 mg/kg in Corn Oil-Rat-Liver-1d
